Gene list: Oxaprozin_SW 900
Species: Homo sapiens
Database: Harmonizome dataset Tahoe Therapeutics Tahoe 100M Perturbation Atlas
Description: Oxaprozin perturbation in SW 900 cell line (Tahoe Therapeutics)
Set type: drug perturbation
Association: gene-drug perturbation associations by differential expression of gene following drug perturbation
Measurement: gene expression by RNA-seq

Increased expression (100):
- CXCL8 (C-X-C motif chemokine ligand 8)
- HSP90B1 (heat shock protein 90 beta family member 1)
- HSPA5 (heat shock protein family A (Hsp70) member 5)
- RBPJ (recombination signal binding protein for immunoglobulin kappa J region)
- NAMPT (nicotinamide phosphoribosyltransferase)
- NPM1 (nucleophosmin 1)
- RNF145 (ring finger protein 145)
- ERO1A (endoplasmic reticulum oxidoreductase 1 alpha)
- SUCO (SUN domain containing ossification factor)
- HELZ (helicase with zinc finger)
- CD109 (CD109 molecule)
- OGA (O-GlcNAcase)
- CANX (calnexin)
- WDR45B (WD repeat domain 45B)
- WAC (WW domain containing adaptor with coiled-coil)
- SPAG9 (sperm associated antigen 9)
- PTMA (prothymosin alpha)
- RLF (RLF zinc finger)
- NEK7 (NIMA related kinase 7)
- HNRNPU (heterogeneous nuclear ribonucleoprotein U)
- KDM3A (lysine demethylase 3A)
- HIF1A (hypoxia inducible factor 1 subunit alpha)
- RICTOR (RPTOR independent companion of MTOR complex 2)
- LCORL (ligand dependent nuclear receptor corepressor like)
- PLOD2 (procollagen-lysine,2-oxoglutarate 5-dioxygenase 2)
- ARID4B (AT-rich interaction domain 4B)
- NUP58 (nucleoporin 58)
- FAM13A (family with sequence similarity 13 member A)
- P4HA1 (prolyl 4-hydroxylase subunit alpha 1)
- PRRC2C (proline rich coiled-coil 2C)
- EPS8 (EGFR pathway substrate 8, signaling adaptor)
- GOLGA4 (golgin A4)
- HILPDA (hypoxia inducible lipid droplet associated)
- UBA6 (ubiquitin like modifier activating enzyme 6)
- MARCHF6 (membrane associated ring-CH-type finger 6)
- DHX15 (DEAH-box helicase 15)
- ZNF292 (zinc finger protein 292)
- SEC23A (SEC23 homolog A, COPII component)
- COPA (coat protein complex I subunit alpha)
- PPP2R2A (protein phosphatase 2 regulatory subunit Balpha)
- CDC73 (cell division cycle 73)
- SOD2 (superoxide dismutase 2)
- GPBP1 (GC-rich promoter binding protein 1)
- UBR5 (ubiquitin protein ligase E3 component n-recognin 5)
- NOP58 (NOP58 ribonucleoprotein)
- RAB1A (RAB1A, member RAS oncogene family)
- NAP1L1 (nucleosome assembly protein 1 like 1)
- MAP4K5 (mitogen-activated protein kinase kinase kinase kinase 5)
- TFG (trafficking from ER to golgi regulator)
- BIRC6 (baculoviral IAP repeat containing 6)
- ELL2 (elongation factor for RNA polymerase II 2)
- KMT2E (lysine methyltransferase 2E (inactive))
- USP3 (ubiquitin specific peptidase 3)
- YWHAZ (tyrosine 3-monooxygenase/tryptophan 5-monooxygenase activation protein zeta)
- QKI (QKI, KH domain containing RNA binding)
- RBM39 (RNA binding motif protein 39)
- RAD21 (RAD21 cohesin complex component)
- TENT2 (terminal nucleotidyltransferase 2)
- BTAF1 (B-TFIID TATA-box binding protein associated factor 1)
- RAB8B (RAB8B, member RAS oncogene family)
- KMT2C (lysine methyltransferase 2C)
- NPEPPS (aminopeptidase puromycin sensitive)
- TRA2A (transformer 2 alpha homolog)
- FXR1 (FMR1 autosomal homolog 1)
- PUM2 (pumilio RNA binding family member 2)
- DYRK1A (dual specificity tyrosine phosphorylation regulated kinase 1A)
- TPR (translocated promoter region, nuclear basket protein)
- UGCG (UDP-glucose ceramide glucosyltransferase)
- SPTBN1 (spectrin beta, non-erythrocytic 1)
- XPO1 (exportin 1)
- GARS1 (glycyl-tRNA synthetase 1)
- DDIT4 (DNA damage inducible transcript 4)
- BHLHE40 (basic helix-loop-helix family member e40)
- PPP1CB (protein phosphatase 1 catalytic subunit beta)
- SLC2A3 (solute carrier family 2 member 3)
- ADAM17 (ADAM metallopeptidase domain 17)
- CLINT1 (clathrin interactor 1)
- ERRFI1 (ERBB receptor feedback inhibitor 1)
- MAP3K2 (mitogen-activated protein kinase kinase kinase 2)
- PABPC1 (poly(A) binding protein cytoplasmic 1)
- AFDN (afadin, adherens junction formation factor)
- ACBD3 (acyl-CoA binding domain containing 3)
- SRP54 (signal recognition particle 54)
- MATR3 (matrin 3)
- LRRFIP2 (LRR binding FLII interacting protein 2)
- ESYT2 (extended synaptotagmin 2)
- WDR43 (WD repeat domain 43)
- MTF2 (metal response element binding transcription factor 2)
- CRIM1 (cysteine rich transmembrane BMP regulator 1)
- MARK3 (microtubule affinity regulating kinase 3)
- YWHAE (tyrosine 3-monooxygenase/tryptophan 5-monooxygenase activation protein epsilon)
- PSME4 (proteasome activator subunit 4)
- KDM5B (lysine demethylase 5B)
- RAD23B (RAD23 nucleotide excision repair protein B)
- FHIP1A (FHF complex subunit HOOK interacting protein 1A)
- DNAJC3 (DnaJ heat shock protein family (Hsp40) member C3)
- SEPTIN7 (septin 7)
- YME1L1 (YME1 like 1 ATPase)
- BZW1 (basic leucine zipper and W2 domains 1)
- GFPT1 (glutamine--fructose-6-phosphate transaminase 1)

Decreased expression (100):
NRG1, FN1, HMGA2, ASPH, CYP1B1, GLIS3, EXT1, IFI27, TMEM156, ITGA1, ITGA2, SYT1, GAPDH, EFNA5, ZBTB20, DCBLD2, PDE4D, MAP1B, NRP1, VCL, NTN4, OSMR, HSP90AA1, KLHL5, SOX4,
PLCB1, MBD5, PTGS2, HIPK2, PHLDA1, HLA-B, POTEF, ZC3HAV1, RNF213, AEBP2, LRMDA, KCNQ5, CDH11, ETV1, MAML2, FTL, AGAP1, IFI16, ZFP36L1, IMMP2L, KCNMA1, FOXP1, HMGA1, MT2A, IFI6,
DNAH5, RAD51B, FTH1, ACTG1, RANBP17, IFI44L, BICD1, S100A6, TSC22D1, SQSTM1, EGR1, TMSB10, NHS, RAI14, TAS2R14, DOCK5, EXOC4, LIMCH1, TNS3, SMYD3, FRY, RASAL2, ENO2, SSH1, VEGFA,
STAT1, SEPTIN9, SOX5, MX2, NAV1, EIF2AK2, BPTF, TSHZ2, NALF1, CCDC91, ZMYND8, SLC35F3, PRH1, NBEA, TFPI, BABAM2, EGFR, ABCC3, TTC28, LOC102724023, TENM4, STC2, ATXN1, NPC1, CCSER1
